Organism: Homo sapiens
Source: Harmonizome dataset LINCS L1000 CMAP CRISPR Knockout Consensus Signatures
Set type: gene perturbation
Association: gene-gene associations by differential expression of gene A following perturbation of gene B
Measurement: gene expression by L1000 assay

Increased expression (250):
CSTA, CYP1B1, RNF167, ADIRF, AQP3, S100A9, SLC5A6, SFN, S100A7, JPT1, IFI27, DEFB1, CXCL14, LSM5, JCHAIN, POU2AF1, BPHL, MGP, NVL, DAXX, FABP5, IFITM1, SLPI, IGFBP5, LAMP3,
GPRC5A, FKBP11, TUBB2A, DEGS1, PDZK1IP1, MMP12, APOD, GPM6B, PLIN2, BIRC3, DNAJB9, CXCL13, PPP1R16B, PI3, SPRR1B, FXYD2, EAF2, H2AC6, SLC6A14, MZB1, MALL, CYTIP, BAMBI, ALDH1A3, S100A2,
TFPI, SPRR2B, ITIH5, EIF2S3, NUDT4, ERGIC2, KRT1, NR2F2, HSD11B2, CEACAM6, XPO7, TAC1, OLFM4, AMDHD2, LRRFIP1, HSPA8, CD8A, TFPI2, BANK1, CYP4B1, NHS, AQP1, HERPUD1, SNX10, PTGES,
COCH, MX1, ACTA2, PLAU, HNMT, SEC62, CD93, ACP5, LY6D, KRT5, PLGRKT, RAB9A, STOM, HSPH1, ATP5PD, CXCL1, KRT6A, PPP3CA, ARMCX3, CCL5, SMAD6, CCL13, MKNK2, CSGALNACT1, NEFM,
CD79A, SNHG32, PTGDS, FCGR2B, SLC4A1, ARID5B, HSPD1, NUP85, FBXW7, DPEP1, RNASE6, STEAP1, ESD, KRT6B, MMP1, TGM2, TACSTD2, TMT1A, CYP1A1, C1orf54, CTSH, RARRES1, GEM, IL2RG, POLR1D,
ARPP19, GNG5, PEBP1, ALOX5, SERPINB9, LPAR6, FOXO1, LTF, RPS26, PENK, PLBD1, KRT17, SH3GLB1, SLAMF7, CHRDL1, TBL1XR1, TOR3A, CEACAM1, RCAN1, CAPN3, TSPAN7, TSPAN8, IFIT1, DMBT1, ISCU,
SPRR1A, CNIH4, MMD, DNAJB4, SNAP25, C1GALT1, OSBPL8, UBE2J1, CD27, GZMB, CHP1, NFKBIE, SERPINB4, HLA-DOB, CST7, MICB, HCK, GZMA, KRT14, SLC25A5, CRK, SYT1, TFRC, ADAMTS1, RGS4,
CLMN, RHCG, GPR137B, GNG7, PPARG, GPX7, GPR65, MXRA7, SPOP, MCAM, AMZ2, PHLDA1, ATG3, CST6, PALLD, OASL, RPL14, CRYM, IFIT3, SMYD2, MSMO1, RAB33A, PPP2R3C, PNRC1, EDNRB,
CCL4, GZMK, GYG1, CDKN1B, BPGM, ZNF277, KLK6, KLRK1, PLAAT3, EIF3E, CCL17, CHN2, PLCL1, EFEMP1, BAG2, LAX1, DCK, EPS8, SRGN, LEPROT, SERPINF1, ARHGAP6, CTDSPL, SH3YL1, TMEM243,
PDE1A, SP110, KCNAB1, CCNB1IP1, ADRA2A, XCL1, PNOC, HSD17B8, MRPS33, ST6GAL1, ALCAM, LCP1, ATP6V1D, FRZB, IFI44L, ARAP2, IGBP1, TRIM8, PUDP, DUSP22, RPL26L1, MAOA, SFTPC, IRF7, ASS1

Decreased expression (249):
MAP7, MBOAT7, EFNB2, CPB1, CHI3L1, PAFAH1B1, FBN2, DHRS2, MFAP2, KANK1, NOTCH2, BTBD3, TFF3, PHACTR2, CLU, ADGRE1, SCGB2A1, GPX3, MGAT4B, KDM5D, GRIA2, VNN1, IKBKE, CST3, DACH1,
BEX3, APOB, HSD17B2, RHOBTB3, BMP2, STK10, HPGD, AMH, SNX7, MB, MEIS1, APOA2, CSK, MMP2, TMEM158, VPS72, HOMER3, PSRC1, FBN1, HMGCS2, CRP, MTCL1, EXT1, CXCL9, AHSG,
GOLGA8A, SPEN, CGA, ABLIM1, TCEA2, AURKB, CX3CR1, LUC7L3, PFKL, DDX3Y, DYNC1LI2, KIF1B, AZGP1, MYB, UBE2M, TSEN34, ELN, RRBP1, NRCAM, ANKRD10, SLIT2, COL4A5, MTA1, GSTA1, SLC26A2,
MYO6, MAP3K5, NOVA1, FBXL7, PLEKHM2, CXCL10, MFAP5, HYOU1, OBSL1, SNRPB, DOCK9, NNMT, ERBB4, ESR1, TSPO, TFF1, ACADVL, UBE2S, IRX5, PXDN, SPINK2, COL1A2, SLCO4A1, IRS2, TFF2,
PLPP2, POSTN, PODXL, MGLL, ALDH1A1, TXLNA, CA3, CTSZ, FRY, EIF1AY, EIF4G3, DMPK, NIT1, MBL2, RAD21, FHL1, ATG4B, CD9, ACTC1, CDK11A, RRAGA, NUCB1, TUBB4B, TNNT1, TARDBP,
DSP, FST, SGK1, CSF1, FOXE1, NAV2, LMNB2, EML3, TUFT1, BRINP2, TSPAN5, HNRNPAB, CILP, BEX4, APMAP, ABCB6, NOTCH2NLA, ATP13A2, LRIG1, KRAS, AK1, TLE4, PSG5, ADAM28, TNS3,
PPFIA1, CDS1, MYH2, SOX17, SSBP2, TRIB1, ADI1, SOX11, BCAT2, JAG1, GBP1, DLK1, SLC39A6, MCF2L, MRPS30, VTCN1, TNFRSF1A, POR, AGPAT2, ETS2, STX1A, TNNC1, KRT18, SERPIND1, ANXA10,
TWIST1, TGFB1, CPD, TMEM14A, EFHD2, DGKZ, HIP1, ACO1, TAGLN2, MAGED1, APLP2, CYFIP1, ITGA5, NFASC, PMM2, EMX2, LRRC15, SLC37A4, PAX6, BCAP31, MAGEA3, CHST1, MAPKBP1, TNFRSF25, DVL1,
MYL2, CUL4A, CREB1, EMP3, LGR5, USP7, RUVBL2, CYP11B1, APOC3, H2AX, SLC7A5, MYO7A, PPIE, SDF4, INPPL1, HLA-G, GBE1, NRTN, HHEX, LGR4, PNKP, IFT81, NPTX2, SKIC2, F3,
CROCCP2, CBS, BSG, C1QA, PRKCSH, VPS13A, MAEA, BEX1, HOOK2, PDGFRL, UPF1, HOXB2, GALNT7, CDC34, ZSCAN18, PPP2R1A, PTP4A3, SOD2, GOLGA2, FAM114A1, FARSA, NTS, MN1, IPO9

Gene list: RET
ret proto-oncogene. This gene, a member of the cadherin superfamily, encodes one of the receptor tyrosine kinases, which are cell-surface molecules that transduce signals for cell growth and differentiation. This gene plays a crucial role in neural crest development, and it can undergo oncogenic activation in vivo and in vitro by cytogenetic rearrangement. Mutations in this gene are associated with the disorders multiple endocrine neoplasia, type IIA, multiple endocrine neoplasia, type IIB, Hirschsprung disease, and medullary thyroid carcinoma. Two transcript variants encoding different isoforms have been found for this gene. Additional transcript variants have been described but their biological validity has not been confirmed. [provided by RefSeq, Jul 2008] (NCBI Entrez Gene Database, 5979)
Link: https://ncbi.nlm.nih.gov/gene/5979
